Organism: Homo sapiens
Source: Harmonizome dataset LINCS L1000 CMAP CRISPR Knockout Consensus Signatures
Set type: gene perturbation
Association: gene-gene associations by differential expression of gene A following perturbation of gene B
Measurement: gene expression by L1000 assay

Increased expression (250):
MAMLD1 STAT3 ATP6V1D WIF1 SSBP2 METRN KRT5 MT1F KRT13 MT1X PPP1R13B PRPF4 AK4 KLK10 ANXA1 SLC39A4 FOLR1 MT1G PI3 SPRR3 MT1E GREB1 CSTA KRT17 LCN2
MT1HL1 CSRP3 MT1H ST6GALNAC2 CRABP2 ISG20 AKAP8 BDH2 FOXC1 KLK11 RAB11FIP1 CXCR4 EIF2S3 LGALS3 DAZAP2 DEFB1 FEZ1 CA11 CETN2 CNN1 PTK2 S100A7 PDZK1IP1 PPP1R16B CARHSP1
XIC CCK FGFBP1 MT2A ATP5MJ OXA1L FXYD3 SERPINB2 COG7 RFC5 GAD1 SLPI TRIM29 GUCY2C PLIN3 ATP6V1H ALDH1A3 TSPAN1 ARID4A ACTG2 SGK1 PCP4 DEFB4A CA2 RNF167
CSRP1 GLUL ALDH1A2 SMARCD3 IDH2 MICB SOX9 PLAUR FTO SPRR2B SLC6A14 NME4 TCL1A KRT16 SPINT2 ASH2L JPT1 DIO2 AKR1B10 LYZ SERPINB1 SAT1 LAPTM5 NME5 COG5
GSTP1 AKR7A2 SMS ACAT2 STOM SPON1 KRT14 SCARA3 RRS1 IFITM2 CCNB1IP1 PCSK1N PDCD4 KRT15 CDH3 MPO PDE4B ARHGAP26 HOMER1 RPL26 SLC15A2 STAP2 IGFBP2 MED6 LGALS1
GABRP KRT6A NQO1 MYO1C GYPC SLC4A4 ERAP2 CX3CL1 HIGD1A SPRR1A PUF60 TMOD1 ASRGL1 TGM1 FAXDC2 KLK13 MAP2K6 EMX2 AP3S1 FKBP1B TRAF4 PAK1 RASSF2 DOK5 DHRS9
GCHFR IFITM1 ADH5 ETHE1 GLUD1 CHKB GRAMD2B SNAP25 MALL AKAP12 E2F2 WDR47 CHAC1 HLA-B DHRS3 IER3 CST3 EFNB3 PHACTR1 RHOF NXT2 B3GNT2 COMMD10 HACD1 IER3IP1
ZNF185 SFRP1 SOSTDC1 RNASET2 BDNF WFDC2 KIF5C BCL11A GNG7 SLC22A4 TMPRSS11D COX7A2L SPAG4 ARHGEF4 AVPI1 SLC24A3 CCNG1 ALDOC ALDH5A1 GMPR ACTB BBOX1 LSM1 SLC47A1 MXRA7
HSPD1 PFKFB3 KLK12 ARL4A NBL1 CTNNB1 ZNF277 MAOB APOO CLDN10 CARMIL1 GSN ZFYVE21 TPM2 ATP6V0B KRT6B NDP GNG5 GET3 LTA4H PCLAF OASL NREP DHTKD1 GPRC5A
TCEA1 TPM4 EXOSC4 MXI1 APOBEC3B NANS HS2ST1 ALDH7A1 NDUFS4 ADI1 IL32 UQCRC2 MSLN CEMIP SCGB1A1 CD200 GCA PDE4D PITPNC1 CNN2 DSG3 IFITM3 GPX1 CSGALNACT1 GPI

Decreased expression (249):
CXCL14, TOX3, RPS4Y1, ADH1B, RRAGA, NVL, TIMP3, GREM1, PAN2, SOX11, C2CD2, DEGS1, ADGRF5, MMP1, GUCY1A1, NOTCH1, TDO2, AGTR1, MAP7, LGR5, TNC, KDM5D, CST1, DAPK1, SCD5,
LAMB1, LRRC15, DYNLL1, NNMT, LIMCH1, NEAT1, RNF128, INSM1, TGFBI, SPINK1, PLIN2, EXPH5, GATA3, ID1, KANK1, ACADVL, ERG, FABP4, CREB1, QPCT, SLC20A1, GNAS, CPB1, STEAP3, CCNA2,
ASPN, NOTCH2NLA, LIPG, CEL, FNDC3B, GSE1, IFI44L, SLCO1B3, PCDH17, NID2, NPY1R, S100A8, PPP1R14B, RGS16, AEBP1, MICALL2, TSPAN12, SKIC2, CLGN, COL10A1, NELL1, TUBB2B, FBLN2, DKFZP586I1420, COQ8A,
SLC26A2, SPOCK1, C3, PLXND1, GADD45A, HES1, STAB1, DDX3Y, ZBTB20, PSMD2, ZBED5, CD1E, CXADR, ST18, CD36, HSD17B2, ABCC3, PILRB, SLC29A1, CROCCP2, FN1, FAM13A, PNN, REXO2, PIEZO1,
GSDMB, TNS3, SLIT2, NUAK1, ITPR3, CNPY3, NSUN5P1, APMAP, ADH1C, AOX1, CRHBP, MMP13, SULT2A1, ATP1B1, CD34, SLC39A14, ERBB3, MAGEA3, LONP2, MAGEA4, GAL, MMP3, NCOR2, THBS1, TMEM176B,
KDR, PROM1, RETREG1, OSBPL3, DNMT1, SHB, PCDH9, TCTA, GNAI1, CD163, ADGRL4, GAREM1, PTPRC, JAG1, DNAJA3, BPHL, CFTR, ABCG1, DCLK1, CCR2, KCNS3, ACKR3, ANXA10, CLK2, ZNF281,
CYP1A2, ALB, MTCL1, CYP2A6, PIEZO2, SMARCC2, REG3A, BCL11B, PTGER4, TRIO, TXLNA, HGF, RIPK4, DAAM1, PCF11, CES3, DPM3, IPO9, ENAH, PDGFC, PTK2B, JAM3, GUSB, ITGB1, MXRA5,
RTN4, COL4A3, NBPF10, CDO1, MEST, ARHGAP29, RGL2, MAFB, PHACTR2, ACSL1, SDC1, FRMD4A, KCNN2, BAG6, AVIL, CXCL11, PPARG, ANGPTL2, IGFBP1, TNFRSF17, RANBP2, FBXW12, SPG7, ADRA2A, CYP2C8,
COBLL1, TSC2, RUNX1T1, FCGBP, DDX39A, RUFY3, CYP39A1, ADIPOQ, GOLIM4, RGS1, KRT20, LECT2, CSF1R, EPYC, APOB, MBL2, SNAI2, EIF1AY, CYP2B6, BTBD3, AMACR, PON3, UGT2B4, ARID1A, PXN,
UGT2B28, HMOX1, ATP9A, GIMAP6, SPAG1, SCAF4, ZNF302, MIR22HG, RXRA, USP9Y, SAMSN1, SLCO4A1, MARCHF1, ABCA8, CCNL2, PIK3CA, PLCB4, PDLIM5, CDH11, EIF6, ACSL5, NETO2, EPHB2, TCF4

Gene list: KMT5C
lysine methyltransferase 5C (NCBI Entrez Gene Database, 84787)
Link: https://ncbi.nlm.nih.gov/gene/84787
